Organism: Mus musculus
Source: Enrichr library TF Perturbations Followed by Expression
Set type: genes differentially expressed after knockdown, knockout, mutation or overexpression of the named gene
Resource: http://www.ncbi.nlm.nih.gov/geo/

Up-regulated or higher (232):
Eef1g, Fam78a, Neat1, Msn, Rps15a, Hnrnpk, Pde2a, Rpl12, Hnrnpul1, Nek9, Rbm7, Cdkn1b, Tmem71, Gdi2, Psap, Akna, Rps20, Atp1b3, Bptf, Rpl17, Pik3cd, Rhoa, Hnrnpa2b1, Crlf3, Arl4c,
Macroh2a1, Ndufv3, Rps27a, Ss18, Add3, Tdrp, Rassf5, Malat1, Lpar6, Actn1, S1pr1, Ypel3, Cd5, Tmsb4x, Mllt3, Laptm5, Tspan13, Matr3, TRA, Rplp2, Rplp0, Sesn1, Eif3i, Mknk2, P2ry10,
Rpsa, Rps8, Itk, Rpa1, Cnih1, Eif4g2, Hnrnpm, Tcf7, Usp28, Igfbp4, Bcl11b, Il7r, Jund, Cnn2, Rps12, Setd3, Cbx3, Ctsw, Arpc5, Adcy7, Ablim1, Rpl22, Cyrib, Set, Rnf125,
Ctbp1, Lbr, Mrtfa, Setx, Smad4, Prex1, Ppp1r21, Add1, Hnrnpab, Oga, Rps21, Mylip, Rpl21, Lck, Slc12a7, Fam13b, Eeig1, Pom121, St6gal1, Hmgb1, Rpl23a, Tff1, Eif4a2, Actr3, Golm1,
Pou6f1, Retreg1, Slc28a2, Hmgn1, Rpl27, Rpl14, Sell, Twf2, Rps7, Arhgap45, Cd84, Adgre5, Foxp1, Tomm20, Anp32a, Myl12b, Ndrg3, Rpl27a, Eif3k, Gstp1, Cd96, Fth1, Fxyd5, Actg1, Rpl39,
Ino80, Cdc14b, Evl, Dgkz, Snx2, Itm2b, Ank1, Grk6, Pnn, Luc7l3, Klhl6, Cd52, Rflnb, Entrep3, Sh3kbp1, Mgst2, Mat2b, Cd47, Rpl10a, Rpl32, Appl2, G3bp2, Cnot6, Ywhaq, Sfi1,
Rps13, Fam107b, Frmd8, Eef1a1, Klf2, Rps24, Ddx17, Tbc1d10c, Fyb1, Rps10, Mtm1, Peli1, Abcg1, Dipk1a, Rpl13, Setd1b, Bpgm, Cd6, Rapgef6, Gnai2, Gsk3a, Rgs10, Rps4x, Sash3, Stk38,
Rpl3, Kpna4, Rps28, Amd1, Rps9, Gramd1a, Lgmn, Dhx15, Cdk19, Coro1a, Tgfbr2, Tes, Rps23, Lat, Rras2, Als2cl, Ski, Rps18, Bach2, Ttc28, Rpl4, Capza1, Jak1, Ice1, Nup153,
Hnrnpa3, Pdcd4, Smc4, Cotl1, Rnf145, Cd55, Selplg, Rps29, Nup210, Myh9, Rpl37a, Lpxn, St8sia1, Eef2, Btg1, Slc44a2, Rpl11, Nap1l1, Rpl7, Atp5f1b, Itga6, Actb, Ets1, Ntmt1, Itgb2,
Eef1b2, St8sia6, Pdlim4, Rpl13a, Rsrp1, Ero1a, Fam3c

Down-regulated or lower (256):
Gimap6, Paip2, Psme2, Alkbh6, Tgif1, Rps11, Ptma, GIMAP3P, Hnrnpc, Rps5, Nfkbia, Clec2d, H2az2, Mrps18c, Zfp36, Selenow, Psmd8, Plcxd2, Stk17b, Irf1, Samd9l, Tpm4, Kdm6b, Ifi27, Gadd45b,
Gch1, Ywhah, Gimap4, Zeb1, Vcp, Rpl26, Rrad, Magoh, Ciao2b, Tuba1a, Nxf1, Cd69, Rpl36a, Rundc3b, Rhog, Cyba, Tnip1, Sod1, Rpl7a, Pcna, Bex3, Psmb8, Birc3, Cox6a1, Ly6e,
Polr1d, Fnta, Nme2, Odc1, Nfkb1, Cd2, Pcbp1, Itm2a, Rpl24, Ndufb11, Atp6v1f, B2m, Cox5b, Calr, Rpl18a, Atp5mc3, Arl6ip5, Cnbp, Nlrc5, Crbn, Bud31, Vps37b, Psenen, Tma7, Snhg6,
Gpr18, Srsf2, Eif5, Hexim1, Rilpl2, Timm13, Psme1, Samhd1, Pnrc1, Rps19, Cox7a2, Uqcrh, Dusp1, Gnl3, Rps2, Degs1, Phlpp1, Cd53, Laptm4a, Grap, Mrps34, Ier2, Nfkbid, Rpp21, Rpl19,
Tnfrsf18, Mir17hg, Rpl41, Nap1l4, Dynlrb1, Crem, Junb, Ppib, Nr4a1, Zfp36l1, Polg2, Ltb, Atp6v0c, Gas5, Tcp1, Ndufa13, Rplp1, Klhdc3, Dusp2, Rell1, Eif1, Nr4a3, Ikbke, Hnrnpdl, Naca,
Ctss, Sdhaf1, Vps28, Myc, Fau, Slc38a2, Npc2, Ubxn1, Ramp3, Gpbp1, Rps26, Stmn1, Ndufa1, Ptp4a2, Myl6, Ifngr1, Srp9, ADSS, Gabarap, Pim1, Rabac1, Sdhb, Arpc2, Rgs2, Ccr7,
Calm2, Tceal9, Cks2, Nxpe3, Card6, Ppp1cc, Psma4, Emb, Srgn, Nfkbiz, Kdm2b, Sumo1, H3f3a, Rpl6, Stat1, Mrfap1, Chchd2, Mrpl32, Clk1, Fos, Higd2a, Gmfg, Timm23, Rps3, Psmb4,
Gramd2b, Csnk2b, Plaat3, Atp5f1d, Rpl23, Snhg12, Psma2, Donson, Nr4a2, Ppp1ca, Rp9, Rpl28, Cd3g, Cd3d, Arpc1b, Slc25a5, Cct5, Cd9, Snhg1, Tubb2a, Atp6v0e, Dad1, Ccnl1, Sub1, Erh,
Ifi209, Icos, Hax1, Cdt1, Elovl5, Ccnl2, Dyrk2, Sumo2, Nop56, Relb, Psmb9, Cdk2ap2, Gimap7, Sec61g, Tsc22d1, Hspa5, Slc25a3, Csrnp1, Pfn1, Ndufa3, Cox14, Oser1, Uqcrb, Hsp90ab1, Eif4a1,
Cdk11b, Uba52, Stat4, Hspa8, Egr2, Gpr171, Snrpd2, Dhx40, Rel, Tnfaip3, Il2rg, Crip1, Tuba4a, Ifrd1, Rpl38, Tpt1, Rpl8, Nop53, Atp10d, Rpl10, Snhg8, Ppia, Tuba1b, Sqstm1, Traf1,
Stat6, Nop10, Zc3hav1, Selenok, Morf4l2, Jtb

Set: STAT1 KO MOUSE GSE38375 CREEDSID GENE 2476
Study: GSE38375
